# BRD-K49669041_BX-912_MDAMB231_24_h_10_um

Organism: Homo sapiens
Source: Harmonizome dataset LINCS L1000 CMAP Signatures of Differentially Expressed Genes for Small Molecules
Set type: small molecule perturbation
Association: gene-small molecule associations by differential expression of gene following small molecule perturbation
Measurement: gene expression by L1000 assay

Increased expression (32):
1060P11.3 A2M ADGRG6 AHNAK BMP6 C6orf62 CD9 CDH1 CLIC4 DAPK1 DCN DDIT4 ENPP2 EPCAM F11R FGFR1 GPNMB HBB IL1R2 JAG1 KRT14 KRT5 MGLL PECAM1 PSAT1
RUNX3 SFN SPTBN1 TCF4 TFF1 TSC22D3 WIF1

Decreased expression (18):
AURKB, GALE, GPX3, H2AX, HERC6, HILPDA, IMPDH2, MCM3, NUP85, OXA1L, PARP2, PLAU, RFC4, RRM2, SERPINE1, SLC37A4, STUB1, TAF10
